Organism: Homo sapiens
Source: Enrichr library Microbe Perturbations from GEO
Set type: genes differentially expressed after infection
Resource: http://www.ncbi.nlm.nih.gov/geo/

Up-regulated or higher (340):
LOC440934, LINC01549, CALR3, SIX6, SERPINA10, CNTF, PLEKHS1, OR6A2, LINC00622, GALNT16, TRPV3, NR4A2, E2F7, GRAPL, COL21A1, ARK2C, MRO, DKFZP667F0711, THSD7B, ACRV1, KIF18A, TP63, MARK1, REG4, XCL1,
FAM167A-AS1, IL12A, KIF26A, PROK2, CCDC196, PTX3, EDN1, EREG, ZSCAN4, FLJ32742, FSD1, ARHGEF35, LOC643085, FAT4, TNFAIP3, UBR7, EPPIN, PUS7L, CSMD1, MKRN3, GPR52, ERAS, IL1A, ADAMTSL2, ZBTB32,
PNLIPRP1, DBH, EFNB2, LRRC37A11P, CD69, LPAR3, NEDD9, KCNK12, CFAP44, EHD1, PPFIA2, KRT23, LOC644135, USP44, AREG, ACTN2, PTGS2, GSDME, CHST3, CDH3, OR2S2, EGR3, LOC730101, NUDT9P1, DLGAP1-AS4,
H4C1, APOBR, SSTR2, GSDMC, FAM106A, IFNG, RND3, NFKBIZ, LTA, LRP2, KRTAP1-5, ETV7, FBXO27, PTPN5, POLR3G, HCAR3, KITLG, LOC388242, TLR8-AS1, ESM1, XYLT2, RAPGEFL1, AGBL2, AP3B2, KCNK1,
DUX3, CLIC3, PMAIP1, MT1H, ALDH1A3, CAPN14, AMBRA1, SLC30A2, SGPP2, YBX1, CXCL10, IL36G, SALL4, DNAJB8, PIWIL3, SNX25, SOD2, NRXN2, CCL3, OR2B6, PLEKHH2, CYP1A1, RFPL1, CALHM2, JAG1,
LRRC49, PSAPL1, SV2C, DCX, IFNL1, CTNND2, SCML4, SLITRK2, KCTD16, IL1B, LHX6, EGR1, SERP1, USH1G, KCNIP4, TNFAIP6, CDH9, ADAM32, RNF43, ZACN, DOC2B, IFNA6, CACNG5, CACNG6, IL12B,
FIMP1, NALF2, MME, LOC100129775, PHLDB2, ENTREP1, C11orf96, SERP2, MRAP2, SACK1D, TMPRSS4, ATP2A1, GPR4, ZNF189, ANKRD1, CIROZ, COL11A2, PRY2, SLC16A14, NR0B2, FCAR, F3, TNF, MAPT, LOC286297,
LOC253842, TNNC1, PNMA2, CCL20, GCH1, FGA, H1-0, NOS2, DDR2, DCP1B, IRF1, KLHL23, TIMD4, LOC100129572, IFT56, EGR4, KANSL1-AS1, TMEM187, WFDC8, SOST, G3BP2, KLF15, MAGEA10, KRTDAP, MIR155HG,
MT1X, FBXO45, ADGRF5, OR8J1, MT1E, HSFY2, CWC22, PALM2AKAP2, TRIM47, KCNA3, GEM, KLHL32, PLPP4, CSF2, SLC10A1, GAD2, CCL8, KIF25, PXDNL, TMSB15A, EIF4A3, BEAN1, TRPM6, UNC93A, GUCY1B2,
GBP5, CFDP1, RUNX2, MT1L, GNAI1, IL23A, ARHGAP20, SYT8, STAP1, STX11, KIF25-AS1, CDC42EP3, IL6, FLT3, FAM27E5, BAMBI, ENAH, SLC38A4, NIFK, MT1B, RASGRF2, KRTAP9-9, KIAA0408, SLC3A1, PLA2G1B,
OR2A7, CXCL11, SELENOH, B3GNT4, DOC2A, RBPMS2, SPRY1, FHL5, MCCC1, IFNA4, CXCL9, AR, CDKN2B, FAM3B, TRAPPC10, UNC5B-AS1, JAKMIP2, INSYN2A, MT1A, NEFL, PPDPFL, CSMD3, RGS9, MUC16, CASP14,
CALHM3, DUSP2, GLYATL1, SERPINB2, COL6A5, TNFRSF4, MT2A, CXCL1, GALNT5, FGFBP1, HDHD5, CCL2, VCAM1, PCDH7, LY6K, DUSP5, ODAPH, ABTB3, ATP4A, CIMAP1A, FOXF1, CXCL3, FASLG, MT1M, CXCL2,
SCML2, HDX, LOC100507191, LPO, PCDHGB3, FLJ32790, INSRR, PRR15L, TNFSF15, CHP2, VIPR1, OR6Y1, TSLP, CFAP100, ALX1, GABRR3, MAGEB1, SHISA2, MT1G, FNDC9, SORCS3-AS1, LINC02873, RHCE, AFAP1, NT5C2,
MT1JP, MT1F, RACGAP1, H3C14, BPIFB4, ARHGAP28, DLG3, LOC200726, HIGD1B, CCL3L3, HOXD11, A1CF, ADIPOQ, DNAH9, CHRM5

Down-regulated or lower (260):
ABCC9, ABO, ADAM7, ADRA1A, AFF2, AKNAD1, ANGPTL4, APOA5, APOF, APOL5, ARL2BP, ARSF, ART4, ASIP, ASS1, B3GAT1, BCL2L14, BEND7, BHLHE22, BMP5, BMPR1B, BSND, C11orf86, C1QTNF1, C3orf85,
C5orf52, C5orf58, CA1, CA11, CACNA1E, CASP12, CASP16P, CATX-1, CBX3P2, CCN5, CCR2, CDH16, CDH5, CELF5, CFB, CLCNKB, CLIC5, CNTN2, COLEC10, COPS7A, CPN2, CRB3, CRIP2, CRLF2, CRX,
CSAG1, CT45A5, CTNNA3, CTXND1, CUL1, CXCR4, CYP11A1, CYP46A1, DCTN2, DDIT4, DEFB129, DENND2A, DNAJC5G, DRC7, DRD5, EDF1, ERICH2, ERVV-1, FAM169BP, FAM245A, FAM47A, FAM74A1, FASTKD3, FAT1, FLG,
FLJ25715, FRZB, FZD10-AS1, GABRA2, GARIN5B, GCKR, GDAP1L1, GDPD3, GIP, GMEB1, GPR15, GPR25, GPR27, GPR55, GSTA3, H2BC9, HAGLR, HES1, HHIP-AS1, HILPDA, HSF5, HTR3D, IDO1, IDO2, IFI44L,
IL17F, IL2RA, IL36A, INSL4, IRF6, ISG20, ISLR2, ITIH2, JAGN1, KIAA1656, KRTAP3-3, LCN1, LCN12, LINC00308, LINC00319, LINC00652, LINC00663, LINC01015, LINC01093, LINC01126, LINC01260, LINC01356, LINC01619, LINC02870, LINC02897,
LOC100132154, LOC100505940, LOC100507387, LOC100996385, LOC643797, LOC729970, LPAL2, LYPD4, MAGEA8, MAP2K1, MAPT-AS1, MARK3, MASP1, MCHR2-AS1, MICA, MIXL1, MLIP, MLNR, MMP24, MRGPRX2, MYBL2, MYL2, MYOT, NCKIPSD, NETO1,
NGB, NLRP4, NLRP5, NME5, NPPA, NPSR1, NR5A1, NSUN4, OK/SW-CL.58, OR10G8, OR12D3, OR1D2, OR1F1, OR1N2, OR2V2, OR3A1, OR4K1, OR51D1, OR51Q1, OR5A1, OR6W1P, OR7G3, OTC, P2RX6P, PACSIN3,
PCDH10, PEG10, PI16, PKDREJ, PLEK, PNLIP, PNN, POF1B, POTEG, PPP1R14D, PRRG3, PRSS1, PRSS35, PRSS50, PSD2, PSG6, PXT1, QRICH2, R3HDML, RAB3C, RBBP8NL, RNF39, RNF8, RTKN2, RUVBL2,
S100A7A, SAMD7, SELE, SEMA3F, SEMA5B, SERPINB11, SGK2, SH2D6, SIM1, SIM2, SLC17A4, SLC19A3, SLC23A1, SLC24A2, SLC30A10, SLC5A1, SLC5A10, SLC5A4, SLC6A9, SMYD1, SNAI2, SNORA78, SPANXA2-OT1, SPATA31C2, SPDYE4,
SPMIP5, SPMIP9, SSTR5-AS1, SSX4B, ST6GALNAC5, SYNPR, TAP1, TAS2R39, TBC1D27P, TBX5-AS1, TENT5C, TEX13B, TEX36, TMEM225, TPSD1, TPTE2P1, TRPA1, TRPC1, TSGA10IP, TTTY5, TUBB8, UBE2V2, UCA1, UCK1, VAX2,
VEPH1, VGLL1, VNN3P, WDR72, WFDC13, YAP1, YIPF7, ZNF517, ZP4, ZPR1

Gene set: Tropheryma whipplei_human_monocyte-derived dendritic cells_GSE49016_microbe:290
Study: GSE49016
